Organism: Homo sapiens
Source: Enrichr library LINCS L1000 Chem Pert
Set type: genes differentially expressed after treatment with a drug or compound
Resource: https://clue.io/

Up-regulated or higher (54):
- HBS1L (HBS1 like translational GTPase)
- LONRF3 (LON peptidase N-terminal domain and ring finger 3)
- NR2E3 (nuclear receptor subfamily 2 group E member 3)
- DDX18 (DEAD-box helicase 18)
- ABCF1 (ATP binding cassette subfamily F member 1)
- CD3G (CD3 gamma subunit of T-cell receptor complex)
- ADCK2 (aarF domain containing kinase 2)
- ADRA2A (adrenoceptor alpha 2A)
- SSTR3 (somatostatin receptor 3)
- ERBB3 (erb-b2 receptor tyrosine kinase 3)
- LOC400084
- MAP4K5 (mitogen-activated protein kinase kinase kinase kinase 5)
- YME1L1 (YME1 like 1 ATPase)
- IKBKE (inhibitor of nuclear factor kappa B kinase subunit epsilon)
- PLXNA1 (plexin A1)
- PTPRJ (protein tyrosine phosphatase receptor type J)
- PXN (paxillin)
- SIKE1 (suppressor of IKBKE 1)
- APRT (adenine phosphoribosyltransferase)
- RFPL2 (ret finger protein like 2)
- REX1BD (required for excision 1-B domain containing)
- NQO2 (N-ribosyldihydronicotinamide:quinone dehydrogenase 2)
- RFX1 (regulatory factor X1)
- TANC2 (tetratricopeptide repeat, ankyrin repeat and coiled-coil containing 2)
- AKR1C3 (aldo-keto reductase family 1 member C3)
- NR4A3 (nuclear receptor subfamily 4 group A member 3)
- SLC3A2 (solute carrier family 3 member 2)
- ITGA2B (integrin subunit alpha 2b)
- PLXDC1 (plexin domain containing 1)
- RPL18 (ribosomal protein L18)
- ALDOC (aldolase, fructose-bisphosphate C)
- NR0B2 (nuclear receptor subfamily 0 group B member 2)
- NUP85 (nucleoporin 85)
- DTNB (dystrobrevin beta)
- NR0B1 (nuclear receptor subfamily 0 group B member 1)
- SLC22A1 (solute carrier family 22 member 1)
- PHKB (phosphorylase kinase regulatory subunit beta)
- ARHGAP35 (Rho GTPase activating protein 35)
- ATP5F1D (ATP synthase F1 subunit delta)
- CYP4A11 (cytochrome P450 family 4 subfamily A member 11)
- HUNK (hormonally up-regulated Neu-associated kinase)
- EDA2R (ectodysplasin A2 receptor)
- HUS1 (HUS1 checkpoint clamp component)
- HTR3A (5-hydroxytryptamine receptor 3A)
- IKBKB (inhibitor of nuclear factor kappa B kinase subunit beta)
- CHAT (choline O-acetyltransferase)
- LIMCH1 (LIM and calponin homology domains 1)
- ERG (ETS transcription factor ERG)
- CIZ1 (CDKN1A interacting zinc finger protein 1)
- TRIM13 (tripartite motif containing 13)
- ARHGEF12 (Rho guanine nucleotide exchange factor 12)
- ADRB3 (adrenoceptor beta 3)
- DYRK1B (dual specificity tyrosine phosphorylation regulated kinase 1B)
- CERS4 (ceramide synthase 4)

Down-regulated or lower (78):
ABCF2, ARHGAP25, GRK3, BMAL1, CALM1, B4GALT3, DDX54, APIP, SKP1, HERC5, GRSF1, DIAPH1, USP6NL, HAO1, CEBPD, ARHGEF17, PCK2, TOR1A, PACSIN3, ASCL1, CD320, ARNT2, EPAS1, RRP1B, ZDHHC6,
HDAC3, CHN2, COPS7B, OXCT1, STAT5B, ASPN, HBB, LSR, ALDH1A2, CCDC86, CASKIN2, ABHD5, C2CD2, CAPN1, CERS2, GNG5, DAXX, EFCAB11, ARMH3, ENTPD7, ARHGAP22, KAZN, ST6GALNAC2, DNPH1, CDSN,
GALE, GPATCH3, ARHGDIB, ARHGAP33, EPHB2, MTA1, ATP5PD, KNOP1, VCL, LHX1, BEND5, MAPK9, DNAH3, ASB1, ARG1, HS2ST1, CLN3, FBN2, PROS1, DENR, CPED1, DPY19L2P2, CD84, ACOX1, CALM3,
BTN3A1, AMDHD2, HNRNPH2

Gene set: CPC017 A549 24H-jak3 inhibitor vi-10.0
